Organism: Homo sapiens
Source: Enrichr library RummaGEO DrugPerturbations 2025
Set type: genes differentially expressed after treatment with a drug or compound
Resource: https://rummageo.com/

Up-regulated or higher (987):
ABCA1, ABCC3, ABHD17B, ABLIM1, ABRACL, ABRAXAS2, ACAA2, ACO1, ACSL4, ACTR2, ADAM32, ADAMTS12, ADAMTS5, ADAMTS6, ADAMTS9, ADAMTSL1, ADAP1, ADGRL2, ADGRL4, ADM, ADRB2, AGO3, AIG1, AJAP1, AJUBA,
AK1, AK4, AK9, AKT3, ALCAM, ALDH1L2, ALDH2, ALDH3B1, ALPK2, ALS2CL, AMIGO2, AMOTL2, AMPD3, AMPH, ANGPTL7, ANKFY1, ANKRD1, ANKRD12, ANKRD18A, ANKRD18B, ANKRD28, ANKRD30B, ANKRD33B, ANKRD36C, ANKRD37,
ANO5, ANTXR1, ANXA1, AOX1, AP3S1, APBB2, APP, APPL1, AREG, ARFGEF3, ARHGAP18, ARHGAP28, ARHGAP29, ARHGEF12, ARID4A, ARID4B, ARL5A, ARL6IP6, ARPC2, ARTN, ASCC3, ASNS, ASPH, ASPM, ASTN2,
ATF7IP, ATP13A3, ATP5F1A, ATP5MG, ATP5MK, ATP6V1H, ATXN10, AXL, AZIN1, AZIN2, B2M, BASP1, BAZ1A, BCAT1, BCL11A, BCL6, BCL9L, BDNF, BEST1, BEX5, BICD2, BKGD, BLOC1S2, BMP4, BMPR2,
BNIP3, BNIP3L, BOD1L1, BRD10, BRIX1, BRWD3, BTF3L4, BUB3, C12orf75, C19orf33, C1orf174, C1RL, C3, C9orf153, C9orf72, CACNA2D1, CACNG8, CACUL1, CADM2, CADPS2, CALB2, CALHM5, CALM2, CALML4, CAMK2B,
CAPN2, CAPN7, CASP4, CASP8, CATSPERT, CAV1, CAVIN2, CCAR1, CCBE1, CCDC102B, CCDC148, CCDC169-SOHLH2, CCDC183, CCDC50, CCDC6, CCDC80, CCDC88C, CCDC90B, CCN2, CCNB1IP1, CCND2, CCNG1, CCNI, CCNK, CD24,
CD274, CD2AP, CD46, CDC50A, CDC50B, CDCA7L, CDH12, CDH13, CDH4, CDK6, CELF2, CENATAC, CERKL, CFAP54, CFB, CFH, CHCHD2, CHIC1, CHKA, CHML, CHMP2B, CHMP5, CHORDC1, CHRDL1, CHRFAM7A,
CITED2, CLEC1B, CLEC2D, CLMP, CLNS1A, CLSTN1, CLU, CMBL, CMIP, CNIH1, CNKSR2, CNKSR3, CNN3, CNOT6, CNOT6L, CNTLN, CNTNAP1, COA1, COA6, COG6, COL12A1, COL13A1, COL4A3, COL4A5, COL4A6,
COL5A1, COL8A1, CPA4, CPE, CPLANE1, CPVL, CRIM1, CSF2RA, CSMD3, CSNK1G3, CSNK2B, CT45A5, CTBP2, CTNNAL1, CTNND2, CUL4B, CYP1B1, CYP2J2, CYP46A1, CYRIA, DCAF1, DCAKD, DCBLD2, DCUN1D1, DDX56,
DDX6, DDX60, DDX60L, DELE1, DHX34, DIO2, DKK1, DLC1, DLG1, DNAH11, DNAH14, DNAJC19, DNAJC21, DNAJC6, DND1, DNMBP, DOK6, DORIP1, DPEP2, DPPA4, DPYSL2, DSC3, DSE, DTNA, DYNC2H1,
ECPAS, EDIL3, EDN1, EFEMP1, EFHC1, EFNB2, EGFR, EI24, EIF2AK2, EIF2S3, EIF3E, EIF3L, EIF4E3, EIF5A2, ELK4, ELL2, EMB, ENPP4, EPGN, EPHB1, EPM2AIP1, EPRS1, EPS8L2, ERBIN, ERC2,
ERO1A, ETS1, EVA1B, EWSR1, EXD1, EXPH5, EXT1, F3, F8, FAM111B, FAM120AOS, FAM120C, FAM162A, FAM204A, FAM9B, FANCL, FAT4, FBN1, FBXO11, FBXO15, FER, FGF13, FGFR1, FHIP2A, FIGN,
FJX1, FKBP3, FLNB, FLRT2, FLVCR1, FMN2, FN1, FOSL2, FOXA1, FOXA2, FOXM1, FOXP1, FRA10AC1, FRK, FRMD6, FSIP2, FSTL1, FTH1, FUBP1, GALNT6, GASK1A, GATA3, GBE1, GDA, GFRA1,
GKAP1, GLIPR1, GLIS3, GLRB, GLT8D2, GNAQ, GNG10, GNG11, GNPDA2, GPR85, GPRC5A, GPRC5D, GRIP2, GRPEL1, GTF2H2C_2, HAPLN1, HAUS6, HBEGF, HDGF, HELLS, HERC5, HES7, HIF1A, HIGD1A, HMGB1,
HMGCS1, HMGN2, HMGN5, HNRNPA1, HNRNPD, HNRNPDL, HNRNPM, HNRNPU, HPRT1, HS3ST3A1, HS3ST3B1, HS3ST5, HSD11B1, HSDL2, HTRA2, IARS1, ICE1, IDS, IER5, IFI44, IFI44L, IFIT1, IFIT2, IFIT3, IFITM2,
IFT74, IGFBP4, IGFBP7, IGFN1, IKBIP, IL18, IL32, IL6, IL7R, IMMP2L, INPP5A, INSYN2B, IPO7, IPO9, IQCF3, IRAK1BP1, ISL1, ITGA2, ITGB1, ITM2A, ITPRIPL2, ITSN1, JUN, KBTBD8, KCNE1,
KCNK1, KCNK2, KCNQ3, KCNT2, KCNV1, KCTD3, KCTD4, KDM6A, KDSR, KHDRBS1, KIAA1143, KIF11, KIF1A, KIF20B, KLHL3, KLHL5, KMT2A, KPNA5, KRT80, KRT81, KRTAP2-3, KTN1, KYNU, LAMA5, LAMB1,
LBR, LCOR, LDB2, LDHA, LDOC1, LEPROT, LGALS8, LHFPL3, LIFR, LIMA1, LIMCH1, LIN28B, LMBRD2, LMO7, LOC100288966, LOXL2, LPAR1, LPAR4, LPGAT1, LRCH2, LRRC37A3, LRRC74B, LSM12, LY6K, LYN,
LYPLA1, MAB21L3, MACROH2A1, MAGEA10, MAGEC2, MAGI1, MAL2, MALT1, MAN1A1, MAN2A1, MAP3K21, MAP7D3, MAPK1IP1L, MARCHF4, MARCHF5, MARCHF6, MARCKS, MARK1, MASP1, MAST4, MATN2, MATR3, MBD4, MBNL1, MDM4,
MED10, MEGF6, MIB1, MICAL2, MIPOL1, MIS18BP1, MLLT10, MMACHC, MMP1, MMP12, MMS22L, MOB1B, MRRF, MSI1, MSR1, MSRB3, MTAP, MTHFD2, MTRF1L, MUC15, MYADM, MYEF2, MYH9, MYL12B, MYOF,
MYPN, NAA11, NAA35, NAALADL2, NABP1, NALF1, NAMPT, NAP1L1, NAV3, NCAM2, NCEH1, NDUFV2, NECAB1, NEDD4, NEDD4L, NEGR1, NEK9, NETO1, NEXN, NFATC4, NFIB, NFIX, NGF, NHS, NID1,
NIFK, NIPBL, NIPSNAP3A, NKAIN3, NKAPD1, NKTR, NLGN4X, NMNAT2, NMNAT3, NMRK1, NNMT, NOC3L, NOG, NOL8, NOPCHAP1, NPIPA8, NPM1, NR2F1, NR2F2, NR3C1, NRP1, NRXN3, NSUN2, NT5C2, NT5DC1,
NT5E, NUDCD1, NUDCD2, NUDT11, NUP155, NUS1, NXPE3, OAS1, OGA, OGFRL1, OGT, ONECUT2, OPHN1, OR11A1, OR13G1, OR14J1, OR1A1, OR1I1, OR2M3, OR2T8, OR51B4, OR51B5, OR51B6, OR51I2, OR51M1,
OR51Q1, OR5AS1, OR6Y1, ORMDL1, OSMR, P3H2, PABPC1, PABPC3, PABPN1, PACRG, PAH, PAICS, PAIP1, PALM2AKAP2, PALS1, PAPPA, PAPPA2, PAPSS1, PAQR3, PARD3B, PARM1, PAWR, PBX1, PCDH10, PCDH17,
PCDH20, PCDHGA5, PCGF5, PCMTD2, PCNP, PCNX2, PCNX4, PCSK2, PCSK5, PDCD4, PDCD6IP, PDE3A, PDGFC, PDPK1, PDZD8, PGK1, PGM2, PHACTR2, PHF3, PHF6, PHLDB2, PID1, PIGK, PIK3C3, PKIA,
PKIB, PLAA, PLAAT3, PLAC8, PLAGL1, PLEKHA5, PLOD2, PLPP6, PLS3, PLXNA2, PLXNA4, PMAIP1, PNISR, PNMA2, PNPLA4, POTEH, POTEM, POU2F2, POU3F3, POU4F1, PPFIA2, PPIL4, PPIL6, PPME1, PPP1R9A,
PPP3CA, PRELID3B, PRICKLE3, PRKAA1, PRKAA2, PRKCI, PRKX, PRPF38B, PRRG3, PRXL2A, PRXL2C, PSEN2, PSIP1, PSMG1, PTBP3, PTEN, PTGFR, PTGIR, PTGR1, PTGS2, PTP4A1, PTPN14, PTPRD, PTPRF, PTPRG,
PTPRM, PTX3, PUS7L, PVR, PXDN, QKI, RAB22A, RAB33B, RAB3B, RAB3GAP2, RAB3IP, RABGGTB, RAD50, RAI14, RALGAPA1, RASA4, RASGRF1, RB1CC1, RBBP8, RBIS, RBL2, RBM27, RBM3, RBM41, RBMS2,
RBMS3, RC3H2, RDH14, RGS4, RGS7, RHEB, RHOA, RHOBTB3, RHOXF2, RICTOR, RIGI, RIMS2, RIN2, RIPOR1, RNF214, RO60, ROBO4, ROCK1, RORB, ROS1, RPAP2, RPEL1, RPL12, RPL15, RPL19,
RPL31, RPL37, RPL5, RPS24, RPS25, RPS27A, RPS3, RPSA2, RSAD2, RSPO3, RTN1, RTN4, RUNX1T1, RYR2, SAMD12, SAMD9, SAMD9L, SAMHD1, SARM1, SATB1, SATL1, SCART1, SCD, SCD5, SCG5,
SCGB1D1, SCGB3A2, SCIN, SCML2, SCN3A, SCN9A, SCRG1, SDK1, SELENOT, SEPTIN10, SEPTIN6, SERPINB7, SERPINB8, SERPINE1, SET, SFT2D1, SFT2D3, SGMS2, SH3BGRL2, SH3BP2, SH3BP4, SH3GL2, SH3GL3, SHOC1, SHROOM3,
SIAE, SIPA1L3, SIRT3, SKIL, SLC16A7, SLC16A9, SLC17A9, SLC1A3, SLC25A36, SLC25A43, SLC25A5, SLC2A1, SLC30A9, SLC35F3, SLC36A4, SLC37A4, SLC38A1, SLC4A1, SLC5A12, SLC6A14, SLC7A1, SLC8A1, SLCO1B3, SLFN11, SLIT2,
SLITRK2, SLITRK4, SLMAP, SMAD2, SMARCC1, SMC3, SMC4, SMOC1, SMURF2, SNAPC1, SNRPF, SNX14, SOD2, SOX11, SP100, SP8, SPANXA2, SPANXB1, SPCS2, SPEF2, SPIN4, SPINK9, SPNS1, SPNS2, SPTLC3,
SRD5A1, SRGAP1, SRGN, SRP72, SRSF2, SRSF5, SS18, SSTR2, ST6GALNAC5, STAC, STC1, STC2, STEAP2, STK33, STT3A, SUB1, SUCLG2, SULF2, SULT1B1, SUPT20HL2, SYNCRIP, SYT15B, SZT2, TAB2, TAF1D,
TBC1D7, TBC1D8B, TBL1X, TBL1XR1, TCAF1, TCF7L2, TCP1, TEAD1, TENM1, TENM3, TES, TEX10, TFAM, TFPI, TFPI2, TGM2, THAP12, THBS1, THOC7, THRB, THSD4, TKT, TLE4, TM9SF3, TMA7,
TMED2, TMED4, TMEFF2, TMEM123, TMEM18, TMEM212, TMEM233, TMEM245, TMEM33, TMEM35B, TMEM40, TMEM45A, TMPRSS15, TMSB4X, TMTC3, TMX3, TNFAIP2, TNFRSF10A, TNIP3, TNK1, TNKS2, TOMM20, TOMM5, TOP2B, TP53TG3F,
TPBG, TPGS2, TPM4, TPR, TRABD2A, TRAM1, TRHDE, TRHR, TRIM22, TRIM44, TRIM58, TRIML2, TRIO, TRIQK, TRMT112, TRNP1, TRPC4, TSHZ3, TSPAN2, TSPAN5, TTC14, TTC3, TTC32, TUT4, TWIST2,
TXN2, TXNRD1, UAP1, UBA2, UBE2E1, UBE2E2, UBE2W, UCHL5, UGCG, USO1, UXT, VAPA, VCAN, VCL, VGLL3, VPS13A, WDR26, WDR37, WNT2B, WNT5A, WWC1, XG, XIAP, XRCC5, YBX1,
YBX3, YES1, YY2, ZBTB11, ZBTB35, ZBTB44, ZBTB46, ZC3H11A, ZC3H14, ZC3HAV1, ZDHHC2, ZDHHC21, ZDHHC9, ZFAND1, ZFHX3, ZHX1, ZNF117, ZNF124, ZNF154, ZNF283, ZNF292, ZNF33B, ZNF467, ZNF483, ZNF518A,
ZNF529, ZNF578, ZNF711, ZNF716, ZNF804A, ZNF852, ZNF98, ZNG1A, ZNG1E, ZNHIT6, ZSCAN30, ZYG11B

Down-regulated or lower (1314):
A1BG A2ML1 AAK1 AARS2 ABCA8 ABCC10 ABCF1 ABHD2 ACAN ACBD3 ACIN1 ACO2 ACOD1 ACOT7 ACSL3 ACSS3 ACTG1 ACTN1 ACVR1C ADA ADCY1 ADGRG1 ADIPOR2 ADRM1 ADSS1
AEBP1 AFAP1L2 AGAP3 AGFG2 AGXT AHCYL1 AIF1L AIM2 AK7 AKAP12 AKAP13 AKR1C2 AKT2 ALAS1 ALDH1A3 ALG3 ALKBH7 AMDHD2 AMMECR1L AMOT ANAPC11 ANGPT1 ANGPTL4 ANKRD23 ANKRD9
ANO4 AP1B1 AP1S2 AP2B1 AP5S1 APEH APLP2 APOBEC3D APRT ARHGAP31 ARHGAP6 ARHGEF11 ARIH2 ARL11 ARL16 ARL4C ARL6IP1 ARL6IP5 ARMC6 ARMC9 ARNT2 ARPC1B ARRDC3 ARSG ASPHD2
ASPNAT ATG16L1 ATG4B ATOX1 ATP11A ATP1A4 ATP2A1 ATP2B4 ATP5F1E ATP5MC1 ATP5MC3 ATP5ME ATP6V0B ATP6V0C ATP6V1A ATP6V1F ATXN1 ATXN7L1 AURKA AURKAIP1 B3GNT7 B4GALT7 BAALC BACE2 BAG6
BAIAP2 BAIAP2L1 BAIAP3 BAMBI BAZ1B BAZ2B BBS5 BCAP31 BCAS3 BCKDK BCL2A1 BCL7A BCL9 BEX3 BFAR BIN3 BIRC5 BMP6 BMP7 BOLA2-SMG1P6 BOLA2B BOP1 BPTF BRD2 BRMS1L
BSCL2 C10orf90 C11orf24 C11orf96 C1orf21 C2CD2 C4orf36 C6orf136 C6orf89 C8orf33 CA12 CA8 CABP7 CALD1 CALM1 CALU CAMKK2 CAMTA2 CAPN3 CAPRIN2 CAVIN3 CBFA2T2 CBR1 CBX2 CBX3
CBX4 CCAR2 CCDC137 CCDC167 CCDC43 CCNI CCNQ CCZ1B CD109 CD200 CD59 CD63 CD74 CD81 CD82 CD96 CDC42EP3 CDCP1 CDIPT CDK11A CDK11B CDK12 CDK16 CDK2 CDK2AP1
CDYL CECR2 CEMIP CEMIP2 CEP152 CEP350 CERT1 CETN2 CETN3 CFAP20DC CHD4 CHD6 CHL1 CHN1 CHPF CHST1 CHST11 CHST6 CHSY1 CHTF18 CIAPIN1 CIDEB CIITA CILK1 CIMIP2A
CITED1 CITED4 CLASP1 CLCN5 CLCN7 CLMN CLPP CMTR1 COA3 COL11A2 COL19A1 COL25A1 COL27A1 COL4A2 COL7A1 COLGALT2 COPA COX17 COX4I1 COX5B COX6B1 COX7A2 COX8A COXFA4 CPAP
CPM CPNE1 CPNE5 CRCP CRYAB CSGALNACT1 CSK CSNK1A1 CSNK1D CSNK1E CSNK1G2 CSPG4 CTAG1B CTAG2 CTHRC1 CTNNA3 CTNNBIP1 CTSB CTTNBP2 CTXND1 CUEDC1 CUTA CWC15 CXADR CXorf38
CXXC1 CYBC1 CYCS CYGB CYP27A1 CYP4F12 DAAM2 DAPK3 DAZAP1 DBNDD1 DCAF7 DCAF8 DCT DCTN2 DCTN4 DCTPP1 DCXR DDTL DDX11 DDX27 DDX54 DENND2A DEPDC7 DGCR2 DGCR6L
DGKQ DHDDS DHRS11 DIABLO DIAPH1 DIP2B DIPK1B DIPK1C DNAAF3 DNAJB2 DNAJC5 DNAJC8 DNMT1 DNTTIP1 DOT1L DPM3 DRC4 DSPP DSTN DSTYK DUS1L DUS3L DUSP10 DUSP18 DUSP4
DYNC1I2 DYNLL2 DYNLRB1 DYNLT3 E2F1 ECM1 EDNRB EEF2 EEFSEC EGLN2 EGR1 EGR3 EIF2AK1 EIF2AK4 EIF2S2 EIF3B EIF3CL EIF3G EIF4A1 EIF4E2 EIF4EBP1 EIF6 ELOB ELOVL2 ELP6
EMC10 EME1 EMG1 EMILIN2 EN1 ENC1 ENDOD1 ENGASE ENTPD6 EPB41L3 EPHA3 EPN2 EPS8 ERBB3 ERO1B ETFB ETV1 EXOC7 EYA1 FABP5 FAF1 FAF2 FAH FAHD2A FAM114A1
FAM133A FAM20C FAM229A FAM234A FAM43A FAM50A FAM78B FARP1 FARP2 FARSB FASN FASTKD4 FAU FBF1 FBXO32 FBXO44 FBXO7 FCGR2A FCRLA FDXR FGD4 FIBP FIP1L1 FKBP4 FLOT1
FLRT3 FLT1 FMN1 FMNL2 FOXC1 FOXH1 FOXK2 FOXO3 FREM2 FRG1 FRMD4A FURIN FUT1 FZD1 FZD4 FZR1 GAB2 GADD45GIP1 GAGE1 GAP43 GAPDH GAS7 GASK1B GBA1 GCN1
GCNT2 GDF11 GDF15 GDNF GHR GJB1 GLI3 GMNN GMPPA GMPPB GMPR GNAS GNG2 GNPTAB GOLGA2 GOLGA7B GOLGA8B GON4L GORASP2 GPAM GPANK1 GPAT3 GPAT4 GPATCH1 GPATCH4
GPATCH8 GPC6 GPCPD1 GPM6B GPR155 GPR37 GPR55 GPRC5B GPX1 GPX7 GRAMD1B GRB10 GRWD1 GSN GSTM3 GSTM4 GSTP1 GTSE1 GULP1 H1-2 H2AC11 H2AC19 H2BC15 H3-3B H4C15
HDAC5 HDDC2 HDLBP HEATR5A HERC2 HEY1 HEY2 HIP1 HIRIP3 HJURP HLA-A HLA-B HLA-C HLA-DMA HLA-DMB HLA-DPA1 HLA-DQB2 HLA-DRA HLA-DRB1 HLA-DRB3 HLA-DRB4 HLA-E HLA-F HMCN1 HMG20B
HMGA1 HMGCR HMGXB4 HMOX2 HNRNPUL2 HOOK3 HOXB13 HP1BP3 HSP90AB1 HSP90B1 HSPA5 HTRA1 HUS1 HYOU1 HYPK ID4 IDH2 IDH3A IER3 IFFO1 IFT56 IFT81 IGFBP3 IGSF3 IGSF8
IL12RB2 IL16 IL1RAP IL1RAPL1 IL24 IL6R ILF2 IMMT INAFM1 INCENP INHBA INPP4B INPP5F INTS10 INTS15 IQCE IRF4 IRS2 IRX5 ISG20 ISG20L2 IST1 ISY1-RAB43 ITGA10 ITGA9
ITGB3 ITGB5 ITGB8 ITIH5 ITIH6 ITM2C ITPR2 IWS1 JARID2 JMJD8 JPT1 KAZN KBTBD4 KCNC4 KCNIP3 KCNN3 KDM4B KHDRBS3 KHSRP KIAA0040 KIAA0232 KIAA0930 KIF13A KIF16B KIF22
KIF2C KIF3A KIF3B KIFAP3 KLF3 KLF9 KLHDC10 KLHL36 KMT2E KNOP1 KPNA2 KPNA6 KRI1 KSR1 LAGE3 LAMC1 LAMP1 LBHD1 LCP2 LDLRAD2 LDLRAD3 LEF1 LEMD2 LETM1 LGALS1
LGALS3 LGALS3BP LHFPL3 LHX1 LIMK1 LINGO1 LITAF LMF1 LMF2 LMNA LMOD1 LOC102724023 LOC112694756 LONRF1 LONRF2 LOXL4 LPCAT2 LPL LRRC47 LRRC58 LRRC71 LSG1 LTBP1 LTBP3 LYST
MAD2L2 MAF MAGED1 MAGED2 MAML3 MAN1A2 MAN1C1 MAP1S MAP3K11 MAP3K3 MAP4K3 MAP7D2 MAPDA MAPKBP1 MAPRE2 MARCHF10 MARCHF2 MARCKSL1 MARF1 MAT1A MBD4 MCAT MCM3 MCM5 MCM7
MDGA1 MDH2 MDM2 MEA1 MECP2 MECR MED15 MED16 MED9 MEF2C MEIS2 MESD METTL1 METTL13 MFAP1 MFHAS1 MGAT4B MGP MIA MICALL2 MICOS10-NBL1 MIER2 MIF4GD MIMS1 MINDY2
MITF MIURF MLF2 MLH3 MLXIP MLXIPL MMP1 MMP14 MMP15 MMP16 MOCS1 MON1A MORF4L1 MOSMO MPV17L2 MRFAP1L1 MRGPRX3 MRPL41 MRPL44 MRPL51 MRPL57 MRPS18A MRPS18B MRPS21 MRPS34
MSL3B MSRB2 MT2A MTCH1 MTCL2 MTCL3 MTDH MTOR MTREX MTUS1 MYH10 MYH15 MYLIP MYO10 MYO18A MYO5A N4BP3 NAA10 NAA38 NAGA NAV2 NAXE NBPF14 NBPF26 NCAPH
NCAPH2 NCOR2 NDE1 NDN NDUFA10 NDUFA11 NDUFA13 NDUFA6 NDUFA7 NDUFA9 NDUFAF8 NDUFB11 NDUFB2 NDUFB9 NDUFV1 NEDD9 NEFL NEIL1 NELFE NES NEUROD1 NFATC2 NGRN NHSL1 NKD1
NME1 NME3 NMT1 NOL11 NOP10 NOS1AP NOTCH2NLC NPB NPIPB15 NPIPB3 NPLOC4 NPPC NPRL3 NPTX1 NPTXR NQO1 NR4A2 NRCAM NREP NRGN NRIP3 NRP2 NSD1 NSDHL NSFL1C
NSG1 NSUN5 NUDC NUDCD3 NUDT17 NUDT22 NUFIP1 NUP50 NUP85 NUP93 OAF OAZ1 OGDH OGFOD1 OLFML3 OLIG2 OPRD1 ORAI1 OSBPL10 OSBPL11 OTUD3 P3H4 P4HB PA2G4 PACSIN2
PAG1 PAIP2 PAQR4 PAQR8 PARL PBK PCDH1 PCDHA12 PCDHGA12 PCSK6 PCYT2 PDE10A PDIA3 PDIA4 PDK4 PDLIM4 PDPK1 PDPR PDRG1 PDZD4 PDZRN3 PELP1 PET100 PET117 PEX10
PFDN2 PFKFB4 PFKM PFKP PGAP6 PHB1 PHF5A PHKG1 PHKG2 PHLDA1 PHLDA2 PHRF1 PI15 PIEZO2 PINK1 PIR PITPNC1 PKMYT1 PKNOX2 PKP4 PLAT PLEKHB2 PLEKHO1 PLIN2 PLOD3
PLP1 PLPP3 PLTP PLXNA1 PMEPA1 PMM2 PMP2 PODXL2 POLD2 POLDIP2 POLG2 POLK POLR2F POLR2I POLR2J POLR2J2 POLRMT POM121C POTEF POU3F2 PPAN-P2RY11 PPARA PPFIA1 PPFIBP1 PPIA
PPIB PPIG PPP1R10 PPP6R1 PQBP1 PRAME PRC1 PRCC PRDM7 PRDX1 PRKCSH PRKD2 PRMT1 PRMT2IP PROC PRP4K PRPF40B PRR14L PRRC2C PRRG4 PRRX1 PSMA7 PSMB4 PSMC4 PSMC5
PSMD11 PSMD14 PSMD7 PSMD8 PSME3 PSMG4 PTCD1 PTGFRN PTN PTP4A3 PTPMT1 PTPRJ PTPRZ1 PTTG1 PUF60 PXMP2 PYGB QDPR QTGAL RAB11FIP1 RAB14 RAB17 RAB43 RAB7B RABGGTA
RABL6 RAD9A RALB RANBP1 RANBP3 RANGAP1 RASA3 RASGRP1 RASSF4 RBCK1 RBM10 RBM8A RBMX RBPMS2 RCAN1 RELL1 RER1 RERE RFC3 RFX1 RGPD2 RGS16 RHBDF1 RHOC RIPK1
RIPOR2 RITA1 RNASE1 RNASE7 RNASEH2C RNASEL RNF130 RNF150 RNF187 RNF213 RNF216 RNF34 RNF43 RNF8 ROMO1 RPL18A RPL21 RPL23A RPL28 RPL29 RPL36 RPL36A RPL37A RPL38 RPL41
RPL6 RPL8 RPLP1 RPN2 RPP25 RPS10 RPS10-NUDT3 RPS11 RPS14 RPS15 RPS15A RPS16 RPS19 RPS2 RPS20 RPS26 RPS28 RPS4X RPS5 RPS6KA2 RPS8 RPSA RPTOR RRAGC RRBP1
RRP7A RSBN1 RSPH9 RSRC2 RTF1 RUVBL1 RUVBL2 RXRG RYBP S100A1 S100A13 S100A6 S100A9 S100B SAMD1 SAP18 SARNP SARS1 SASH1 SBF1 SBNO1 SCAF1 SCAF11 SCAMP2 SCAMP3
SCAPER SCARA5 SCARB1 SCARF2 SCFD2 SCG2 SCUBE3 SDK2 SECISBP2L SELENOS SEMA6A SEPTIN5 SERF2 SERPINE2 SESN2 SESN3 SEZ6L2 SF3B2 SFRP1 SFTPA2 SGCD SH2D6 SH3BGRL3 SH3BP5 SH3KBP1
SH3PXD2B SH3TC2 SHC4 SHISA4 SHISAL1 SHMT2 SHROOM1 SIPA1L2 SKIC2 SLC12A7 SLC1A4 SLC22A23 SLC23A1 SLC25A11 SLC25A37 SLC25A39 SLC25A4 SLC25A45 SLC25A6 SLC26A2 SLC35B1 SLC37A2 SLC38A1 SLC38A10 SLC38A7
SLC39A4 SLC39A7 SLC48A1 SLC5A3 SLC5A4 SLC67A1 SLC7A6OS SLITRK6 SMAP2 SMARCA4 SMARCD1 SMG9 SMIM29 SMOX SNRNP27 SNRPB2 SNX1 SNX10 SNX17 SNX29 SNX8 SOBP SORBS2 SORCS1 SORD
SORL1 SOX10 SOX12 SOX4 SOX5 SOX6 SOX9 SPAG7 SPAG9 SPARC SPATA13 SPDYE12 SPOP SPPL2B SPRED1 SPRY1 SPRY2 SPRY4 SPTBN1 SQSTM1 SRGAP2 SRP68 SRPK2 SRRD SRRM2
SSH1 SSR4 ST3GAL1 ST8SIA5 STARD3 STAT3 STIMATE STK24 STK32B STOX2 SUCLG1 SULT1A3 SUPT4H1 SUPT5H SURF4 SV2A SVIL SYNM SYP SYT5 SYT6 SYTL5 TAC1 TAF1C TAF6
TANGO2 TAOK2 TAOK3 TAX1BP1 TBC1D14 TBC1D16 TBC1D4 TBC1D8 TBCA TBL3 TBX2 TBX3 TCEA1 TCF12 TCF25 TCF7L1 TECPR1 TEDC1 TENT4B TENT5A TEPSIN TERF2IP TFAP2B TGFB3 TGOLN2
THAP7 THOP1 THRA TIAM1 TIMM13 TIMM50 TIMP1 TIMP3 TLE3 TLN2 TM9SF4 TMBIM6 TMED9 TMEM120A TMEM127 TMEM131 TMEM140 TMEM147 TMEM158 TMEM184A TMEM205 TMEM229A TMEM229B TMEM255B TMEM258
TMEM259 TMEM51 TMEM79 TMEM87A TMEM98 TMX4 TNFAIP6 TNFAIP8L2-SCNM1 TNFRSF14 TNFRSF19 TNNC1 TOMM7 TOP2A TP73 TPI1 TPPP TPRA1 TPSG1 TPT1 TRAF1 TRAPPC2L TRAPPC5 TREH TRIB1 TRIB2
TRIM2 TRIM27 TRIM63 TRIM9 TRMT2A TRPM3 TRPV2 TSC2 TSC22D1 TSEN2 TSPAN13 TSR3 TTF2 TTLL4 TUBA4A TUBB TUBB2A TUBB2B TUBB3 TUBGCP5 TUFM TWIST1 TXN2 TXNL4B TYR
TYRO3 TYW1B UBA52 UBAC2 UBALD2 UBB UBC UBE2Z UBE3C UBL4A UBL5 UBN1 UBXN1 UBXN11 UBXN4 UCN2 UGT8 ULK1 UMPS UNC45A UNC80 UNKL UPP1 UQCR10 UQCR11
UQCRQ USP35 USP36 USP48 USP53 UTP18 UTP20 UVSSA UXS1 VAMP5 VAX1 VCF1 VGF VGLL4 VIM VMP1 VPS28 VPS35L VPS37B VPS4A VPS51 VPS72 VSIG10L VTA1 VWA1
WDR45B WDR91 WIPF1 WIPI2 WNK4 WWTR1 XAGE1A XRCC6 YEATS4 YIPF2 YPEL2 ZBTB38 ZBTB7A ZC3H13 ZCCHC17 ZCCHC24 ZDHHC14 ZFP57 ZFP91 ZHX3 ZKSCAN1 ZKSCAN5 ZMAT2 ZMYND8 ZNF106
ZNF280B ZNF3 ZNF316 ZNF322 ZNF337 ZNF536 ZNF593 ZNF593OS ZNF608 ZNF609 ZNF689 ZNF710 ZNF747 ZRSR2

Gene list: GSE165334 2 V 0 DABRAFENIB HUMAN
Study: GSE165334
